Gene list: CPC017 SKB 24H-ag 494-10.0
Species: Homo sapiens
Database: Enrichr library LINCS L1000 Chem Pert
Set type: genes differentially expressed after treatment with a drug or compound
Resource: https://clue.io/

Up-regulated or higher (59):
ACKR4, AKR1A1, ARID5B, ATP2A3, CLCNKB, CRHR2, CYP1A2, DEFB1, DEXI, DTNA, DUSP6, FBXO24, FN1, GTF3A, HAVCR1, HTR5A, IKZF1, INVS, LAMB3, NPEPL1, NQO2, PATJ, PKLR, PLSCR2, PLXNA1,
PLXNB1, PODXL, POLR3F, POP5, PRX, PTK2B, PTMA, PTPN6, REEP4, RFX1, RIMS2, RNASEH2A, RNF34, RPA1, RPL18, RPL31, RREB1, SERPINB13, SERPINB3, SESN1, SLC29A1, SLC30A10, SLC38A6, SLC38A7, SLC3A2,
SOD2, SOX11, SPINK2, SRPK3, TJAP1, TNFRSF25, WNT7A, WSB2, XK

Down-regulated or lower (120):
ACAA2, ACAT2, ACO2, ACOX1, ACYP2, ADAM17, ADM, ALDH9A1, ALOX5AP, ALPL, ANK2, ANP32E, APOC4, APOE, APOOL, ASB4, ASGR2, ASPH, ATG3, ATP2B3, B4GALT1, B4GALT7, BAD, BLVRA, BTD,
C14orf93, C6orf47, CACNB1, CACYBP, CALM3, CAMK2A, CAPN10, CAPZB, CCDC15, CCDC25, CCDC30, CCKBR, CCL18, CCL5, CCT8L2, CCZ1, CD33, CD3E, CD55, CHD7, CHD8, CHMP3, CHRNG, CLOCK, CNOT7,
COPS7B, COPS8, COPZ1, CORO1A, DDX19A, DFFB, DGCR6L, DIDO1, DLEC1, DPF2, DRD1, DSG2, DYRK2, EIF5B, ELAVL4, EPS8, FNDC3A, FOS, FPR2, FSTL3, GABRG2, GART, H2BC5, HADHA, HMBS,
HNRNPH2, IKBKB, IKBKE, IL6ST, KAZALD1, KIR3DL1, KNG1, KRT5, LHX2, MRPS2, MTCL1, NAXD, NOX1, NPBWR2, NR2E3, NRF1, NUP133, PAGR1, PIERCE1, PIK3C2B, PLK1, PMP22, PPP1R7, PTPRF, PVR,
PYGL, RAB27A, RARB, RBM6, RNMT, SSBP2, TBC1D1, TCERG1, TEAD3, TIMM17B, USP1, WDR83OS, ZNF783, ZNF787, ZNF79, ZNHIT2, ZNHIT3, ZNHIT6, ZSCAN12, ZYX
